Organism: Homo sapiens
Source: Enrichr library LINCS L1000 Chem Pert Consensus Sigs
Set type: genes differentially expressed after treatment with a drug or compound
Resource: https://maayanlab.cloud/sigcom-lincs/#/Download

Up-regulated or higher (243):
WDR45B, YBX3, FKBP11, CANX, PDIA4, PCP4, RTN3, BHMT2, CHGA, HOXC10, LTF, PSAT1, HYOU1, PPP1R2, GPX1, DIRAS2, ATP1B3, MPO, PELO, WSB1, CCK, MUC4, ITM2C, XBP1, HILPDA,
GMFG, DNAJC7, NR4A2, SLC3A2, ME1, GLRX, SHMT2, CPM, CHST11, FTH1, GRIA2, ANGPT1, SDF2L1, KDM5D, PCGF2, UQCRFS1, CLDN7, CD83, SCAND1, ADAMDEC1, CHAC1, FBXO11, TENT4A, SAP30, LGR5,
SRPRA, NDP, HSPA9, UXT, IDI1, EGFL6, KLF2, HDHD5, IRS2, SLC26A2, BEX4, SLC4A4, CHI3L1, UFM1, PAX5, TXNIP, TMEM100, DDIT3, SLC2A5, TAGLN3, GSAP, DNAJA3, G6PD, GPX3, L1CAM,
ASNS, CCDC59, CD27, CD52, AGR2, PLPPR4, G0S2, GOLT1B, MAPK13, HOXB6, SST, DLK1, MOCS2, MSMB, MLLT11, CEBPB, F3, PTP4A1, PRKCB, EIF1AY, INSM1, ARCN1, DPAGT1, MMP1, LXN,
PCSK1, RALYL, FGA, MCF2L, C5AR1, ARNT2, DNAJC12, NEUROD1, HERPUD1, ITPR1, PLPP3, SLC7A11, ITGAE, DDX3Y, ZNF331, WASHC4, LAGE3, DUSP1, KRT19, FGG, EAPP, RPN2, ADGRG2, SMPDL3A, TRIB3,
TXNRD1, USP9Y, FABP7, RGCC, SLC38A6, MACROD1, EAF2, NECAP1, UCHL1, CD40, MCOLN1, HOXB2, MRPL12, TSC22D1, COPS7A, SLC35G2, ENPEP, FADS2, ISCU, EIF2S2, ZNF395, EIF5A, ATP8B4, MLPH, S100P,
CSTA, POLB, NDUFS4, DHDDS, CD34, PSPH, PSMD3, DERL1, DNAJB9, SLC7A5, TMEM268, ATF4, DCLK1, CHGB, APOC1, F12, COX8A, PYCR1, LOX, PDIA3, CSNK1A1, SIK1, TRAPPC3, HSPA8, TREM1,
CALB2, EIF4EBP1, CYP1B1, TSPAN13, HSPA13, TRAM1, ASPH, IGFBP4, GANAB, JCHAIN, BAALC, SPCS3, GREM1, DDIT4, MTA1, MREG, SNAP25, AQP9, GGH, PUF60, CLDN10, TMEM14B, CD36, TMED9, TGM2,
PPP1R15A, AIMP1, CAMP, RUBCNL, COXFA4L2, TXNDC15, KMO, CD48, AMD1, IL10RA, FASN, RTN1, RSL24D1, RPS4Y1, SERP1, GCHFR, SCN3A, MDK, ZNF586, GSTO1, PCSK2, HPCAL1, MAX, POU2AF1, SELENOT,
ARHGEF4, SCD, IGFBP2, PLCB1, BEX1, HINT1, ATP5MG, NETO2, NPTX2, TM2D1, KCNK3, PDAP1, CA12, STXBP6, STMN2, TFRC, CHST15, ANXA6

Down-regulated or lower (247):
AAMDC, ABAT, ACAA1, ACOT9, ADGRA3, ADGRG6, ADGRL2, ADO, AGPAT5, AGRN, ALB, ALDH1A3, ALDH7A1, ANXA3, AOC1, AP2B1, APEH, APOD, APOL1, ARAP2, ARHGEF12, ARMCX2, ATMIN, ATP6V1D, AUTS2,
AXL, B3GNT2, BAZ1A, BCAM, BDH2, BGN, BHLHE41, BIK, CARMIL1, CASP2, CAV1, CBX1, CCL2, CCN1, CCN2, CD93, CD96, CDC20, CDC42EP3, CENPF, CFI, CGA, CHSY1, CKAP2, CLIC3,
CLIP2, CLNS1A, COBL, COL14A1, COL17A1, COLEC12, COMP, CRYBG1, CRYBG3, CSGALNACT1, CSRP1, CST3, CTSV, CTSZ, CX3CR1, CXCL14, CXCL3, DAAM1, DDX21, DEPTOR, DKK1, DLGAP5, DNM1L, DPYSL3, DUSP7,
EFNA1, EIF5B, F2R, F2RL1, FAM111A, FBLN1, FGFR3, FLNB, FLRT3, FOLR1, FST, FSTL1, FZD5, GAS1, GATA6, GOLGA8A, GOLGA8H, GPNMB, GPR137B, GPRC5A, GPRC5B, GPSM2, GSDME, GSTM3, HEPH,
HERC5, HIVEP2, HMG20B, HMMR, ID4, IFI27, IFIH1, IFIT1, IFIT3, IFRD2, IGF1R, IGLL1, IGSF3, IL1R1, IL2RG, IL32, INAVA, IRS1, ISG15, ITGB4, JPT1, KIF14, KIF20A, KLK10, KRT17,
KRT23, KYNU, LAMA2, LAMC2, LAMP3, LAP3, LIMK2, LIPG, LRRC17, LTBP2, LY75, MAFB, MAMLD1, MAOA, MARCKS, MATN2, MFAP5, MFHAS1, MME, MSLN, MT1E, MT1HL1, MTMR9, MUC1, MX1,
MX2, MXRA5, MYH10, MYH11, NCALD, NDNF, NDRG1, NEDD9, NFIB, NRBF2, NUP210, OAS2, OXTR, PAK1, PDGFRL, PI3, PIGB, PIK3C2B, PIK3CD, PLEKHJ1, PLK2, PLS3, PLSCR3, PLXNB1, PNRC1,
PPL, PPME1, PPP4R1, PRRG1, PTGER4, RBP4, RCAN1, RNF128, RNF4, ROBO1, ROPN1B, RSAD2, RSF1, RXYLT1, SACS, SAMD4A, SAMD9, SCUBE2, SELENBP1, SELENOP, SEMA3C, SFRP1, SHCBP1, SIRPA, SLC20A1,
SMC1A, SNCA, SNTB2, SNX7, SOX4, SPIB, SPINK1, SRPX, STK26, STK38L, STUB1, SULT1C2, SYNJ2, TAP1, TDRD7, TGFBR3, THBS2, THBS4, TJP2, TKTL1, TM4SF1, TNFAIP2, TNFAIP3, TNFRSF10B, TOR1A,
TP63, TPO, TPST1, TRIB1, TRIM22, TRIM29, TRIP10, TRPM4, TSLIG3A, TTC38, TWIST1, TXNDC9, UBAP2, UBE2H, USP9X, UVRAG, VCL, VPS28, WWTR1, XPO7, ZBTB16, ZMAT3

Gene list: Nitrofurantoin
